Set: K562 TGX-221 100NM 24H
Species: Homo sapiens
Database: Enrichr library Sciplex Drug Perturbation Signatures 2025
Set type: genes differentially expressed after treatment with a drug or compound
Resource: https://jaspar.elixir.no/

Up-regulated or higher (499):
ABCC4, ABHD18, ABI2, ACADM, ACAP2, ACER3, ACSL4, ACTG1, ACYP2, ADAMTS14, ADGRB3, AFDN, AFF1, AFG2A, AGAP1, AK8, AMFR, ANK1, ANK3, ANKIB1, ANKRD13C, ANKRD17, AP2S1, APOBEC3C, ARF4,
ARHGEF12, ARHGEF2, ARID2, ARID4B, ARL8B, ARRDC3, ARTN, ASH1L, ASPH, ATG10, ATL2, ATP1A4, ATP2A3, ATP2B4, ATP2C1, ATP5F1A, ATP5F1B, ATP6V0A2, ATP6V1E1, ATXN2, AUH, B2M, BBX, BCLAF1, BCR,
BLTP3A, BMP2K, BRD10, BRD4, BRIP1, BRWD1, BUB1B, CA8, CALN1, CAND1, CCNI, CCNY, CCT7, CD164, CD52, CD53, CDK13, CDK19, CDKAL1, CEP170, CHCHD3, CHIC2, CHID1, CHPT1, CKAP5,
CLASP2, CLOCK, CLSTN1, CMBL, CMC4, CMIP, CMSS1, CNOT8, CNTNAP2, CNTRL, COG5, COG7, COP1, COPB2, CPEB3, CPEB4, CRTC3, CSNK1D, CTDSPL2, CTSB, CUL3, CUX1, DCAF16, DCAF6, DCAKD,
DDOST, DDX17, DDX19A, DDX39B, DENND4C, DENR, DGLUCY, DIAPH1, DLG1, DNAH14, DNAH8, DNAJC16, DNAJC6, DNM1, DNM2, DOCK9, DSCAM, DYNC2I1, EEF1A1, EIF2AK3, EIF4E, EIF4G3, ELAPOR2, ENOSF1, ENPP3,
EPC1, EPC2, ERBIN, ERC2, ESCO1, ETNK1, ETV6, EWSR1, EXOC3L2, EXOC4, EXPH5, EXT1, F8, FAM171A1, FAM78A, FARS2, FKBP14, FLNB, FNDC3A, FTH1, FTL, FYB1, FYCO1, GAB3, GABRG3,
GALK2, GALNT15, GCLC, GEN1, GLG1, GLYR1, GMDS, GMPS, GNA12, GOLGA2, GOLGA4, GOLGB1, GOLPH3, GPBP1, GPC5, GRB2, GRID1, GSE1, GSTP1, GTF3C3, H3C4, HBA1, HBA2, HBE1, HECTD4,
HELZ, HEPH, HERC1, HIC2, HIP1, HIPK2, HM13, HOMER2, HSPG2, ICAM1, IDH2, IFT172, IGF1, IGF2R, IL6ST, INTS6L, INVS, IQGAP1, JARID2, JMJD1C, KAT2B, KAT6A, KCNK1, KDM6A, KEL,
KIAA1958, KIF13A, KIF21A, KIF5B, KLHL22, KMT2E, KRT18, LAMTOR4, LAPTM4B, LAPTM5, LARP1B, LASP1, LIMS1, LMAN1, LMNA, LMTK2, LNPEP, LONP2, LRCH3, LRIF1, MACROD1, MAD1L1, MAP2K5, MAP3K2, MAP3K20,
MAP3K5, MAP4K3, MARCHF8, MARK2, MARK3, MBD4, MBD5, MBNL1, MBOAT1, MBTD1, MCM3, MCTS1, MCU, MED13L, MESD, METTL21A, MFSD12, MICU1, MINDY3, MLLT10, MMAB, MON2, MPHOSPH10, MPP2, MRTFB,
MSI2, MTHFR, MYH9, MYO18B, MYO19, MYO3B, MYSM1, MZF1, NAA11, NAMPT, NAP1L1, NAV1, NDC80, NDUFV1, NEBL, NECTIN2, NEK7, NFATC2, NKTR, NLK, NOL4L, NR3C1, NR6A1, NSD2, NUCKS1,
NUMA1, NUP54, OAZ1, OGA, PACSIN2, PAPSS1, PARP4, PBRM1, PCED1B, PCMT1, PCMTD1, PDE4DIP, PDE7A, PDIA6, PDZD8, PHLPP1, PIAS1, PIAS2, PIP4K2A, PIP5K1B, PKM, PLCB1, PLEKHA2, POLK, POLR1B,
PPFIA1, PPP1CA, PPP1R12A, PPP2R5C, PRAME, PRKACB, PRKAR2B, PRKCB, PSME3IP1, PTBP1, PTK2, PTMS, PTPRB, PTPRJ, R3HDM2, RAB1A, RAB3GAP1, RABGAP1L, RANBP9, RAP1GDS1, RB1CC1, RBCK1, RBM39, RBMX, RC3H1,
REXO4, RFX7, RICTOR, RNF111, RNF115, RNF213, RNF24, ROBO2, RPL10A, RPL15, RPL18A, RPL37, RPL7A, RPLP1, RPS18, RPS2, RPS8, RRN3, RTF2, RTN4, RUFY2, SAMD1, SCAND3, SDC3, SEC13,
SEC24D, SEC31A, SEC63, SEPTIN6, SERPINB9, SFMBT2, SGMS1, SH3BGRL, SHROOM1, SIPA1L1, SLC24A4, SLC25A40, SLC30A7, SLC30A9, SLC35E2B, SLC35F5, SLC38A1, SLC38A2, SLC38A6, SLC44A5, SLC6A8, SMCHD1, SMG7, SMIM44, SNAPC1,
SNU13, SNX13, SNX14, SNX4, SORBS1, SORCS1, SORT1, SOS1, SPATS2, SPIDR, SPNS1, SPOP, SPTBN1, SREBF1, SREBF2, SRGAP2C, SRGN, SRRM1, SRSF11, SRSF4, SSR3, ST6GAL1, ST8SIA6, STK24, STRBP,
STT3B, STX16, STXBP5, SUCO, SYNGAP1, TAF1B, TAF4B, TBC1D23, TBC1D5, TBC1D9B, TBL1X, TBL1XR1, TCF7L2, TENM1, TFDP2, TFPI, TGFB1, THOC2, THRAP3, THRB, TLK1, TM9SF3, TM9SF4, TMCO1, TMEM120B,
TMEM156, TMEM164, TMEM182, TMEM192, TMEM267, TMEM33, TMEM41A, TMEM41B, TMEM50B, TMEM63A, TNFAIP8, TNIK, TNKS, TNRC18, TNRC6C, TOP2A, TOP6BL, TPM3, TPR, TRIM33, TRIM38, TRIM66, TRIP12, TRIP4, TRNAU1AP,
TRPS1, TSPAN14, TTC17, TTC28, TUBA1C, TUBD1, TUSC3, TXNIP, TXNRD1, UBE2K, UBL5, UBR2, UBR5, UBTF, UBXN2A, UNC13D, UPF2, USP3, USP34, USP40, USP48, USP54, UTRN, VASP, VCL,
VPS13B, VPS13C, VPS41, VWDE, WAPL, WASHC5, WDFY1, WDFY3, WDPCP, WWOX, XRCC6, XRN1, YWHAE, ZBTB20, ZCCHC7, ZER1, ZFAND6, ZMYM5, ZNF280D, ZNF398, ZNF586, ZNF609, ZNF638, ZNFX1

Down-regulated or lower (500):
ABL2, ACACA, ACBD6, ACIN1, ACOT7, ACSL3, ACSS2, ACTR2, ADAMTS6, ADARB1, ADD1, ADD3, ADGRV1, AGL, AGO2, AGPS, AHCTF1, AIG1, AK1, AK2, ALDH1A2, ANAPC5, ANKRD11, ANKS1A, ANO10,
ANXA2, AP2B1, AP3B1, APPBP2, ARHGAP21, ARHGAP24, ARHGAP6, ARID1B, ARID3A, ASAP1, ASPM, ATAD2B, ATAD5, ATG7, ATP2A2, AZIN1, B4GALT5, BCAP29, BCL2L1, BCL2L13, BLTP1, BRAF, BRCA1, BRI3BP, BSG,
BUB1, CAB39, CAPN2, CAPNS1, CAPZA1, CCAR1, CCDC18, CCDC47, CCDC57, CCSER2, CD81, CDC27, CDC5L, CDCA2, CELF1, CENPF, CEP192, CEP350, CEP85, CFLAR, CHAF1A, CHCHD10, CHEK2, CHTF8, CLASP1,
CLINT1, CLIP1, CMTM4, CNKSR3, COMT, COTL1, CPED1, CR1L, CREB5, CRK, CRKL, CRLF3, CSNK1G2, CSPP1, CTCF, CTDSPL, CYB5R4, DCAF10, DCTN2, DDB1, DDI2, DDX46, DDX54, DENND1A, DENND5B,
DFFA, DHCR24, DHFR, DHX29, DHX30, DHX57, DIP2B, DLGAP5, DMD, DNMT1, DYNC1H1, ECE1, EEF2, EEF2K, EGLN1, EIF2A, EIF2B3, EIF3H, EIF3I, EIF3M, EIF4G1, ELAVL1, EMSY, ENO1, EP400,
EPS15, ESRRB, ETF1, EZH2, FAF1, FAM13A, FAM13B, FAM178B, FBH1, FBXL13, FBXO11, FBXO42, FCHSD2, FDPS, FHIT, FKBP3, FKBP5, FOSL1, FOXK2, GALNT1, GAPDH, GART, GDI2, GFPT1, GGPS1,
GLUL, GMPR, GNAS, GNB1, GNB1L, GNPDA1, GON4L, GOSR1, GPHN, GSK3B, GSTCD, GSTK1, GTF2IRD1, GTSE1, GUSB, H2AZ2, H2BC8, HADHB, HBG1, HBG2, HERC4, HMBOX1, HMGA1, HNRNPF, HP1BP3,
HSP90AA1, HSP90AB1, HSPB1, IGF2BP1, IGF2BP3, IL23R, IMMT, INSIG1, IPO7, IREB2, IST1, ITCH, KANK2, KDM4B, KDM5A, KHDC1, KHDRBS1, KIDINS220, KLHDC10, KLHL18, KLHL20, KMT2A, KRT8, LARP1, LATS1,
LDAH, LIAS, LLGL2, LRP8, LRPPRC, LRRC8B, LSM2, LSM8, LTAP1, LTN1, LZIC, MACF1, MAML2, MAN2A1, MAP1B, MAP2K1, MAP3K14, MAP4K4, MARCHF3, MARCHF6, MAST2, MCM9, MECR, MED12, MEIS2,
METTL2A, MIB1, MIURF, MKI67, MKLN1, MKNK2, MMS22L, MOB3B, MRPL3, MRPS27, MSL1, MSN, MTCL2, MTDH, MTIF2, MTREX, MUSK, MVD, MYL6, MYO18A, NAA25, NAA35, NAP1L4, NAPEPLD, NASP,
NCALD, NCAM2, NCBP1, NCOA1, NCR3LG1, NDC1, NDRG3, NEDD4L, NEK1, NETO2, NFATC3, NIBAN1, NLN, NMT1, NNT, NPAT, NPRL3, NRDC, NRF1, NUDT5, NUFIP2, NUMB, NUP160, NUP210, NUP214,
NUP98, OCIAD1, OGT, OTUD7B, PABPC1, PAFAH1B1, PARK7, PCM1, PDS5A, PDSS2, PEAK1, PHGDH, PHKB, PI4KB, PIGU, PLD3, PLEC, PMS1, PNPT1, POLE2, POLR2E, POM121, PPA2, PPIB, PPM1F,
PPP4R3A, PPP6R2, PPT1, PRELID2, PRKCA, PRKDC, PRMT3, PSMA1, PSMC2, PSME4, PTGER3, PTGES2, PTGES3, PTTG1IP, PUS7, RAB10, RAD51B, RAI14, RALY, RAP1A, RARS1, RASSF3, RBBP4, RBPJ, RC3H2,
RCC1, RELN, RERE, REST, REV3L, RFX2, RHEB, RHOA, RIPOR3, RMND1, RNF149, RNF8, RORA, RPL23A, RPL31, RPL32, RPL37A, RPL38, RPL4, RPL5, RPRD2, RPS11, RPS13, RPS19, RPS5,
RPSA, RRM1, RSF1, RSL1D1, RUNX1, RUVBL2, RYBP, SAMD4A, SARS2, SCAI, SCARB1, SCD, SCLT1, SDAD1, SEC14L1, SEC23A, SEC61A1, SEPTIN11, SF3A3, SIK2, SLC16A1, SLC1A5, SLC20A2, SLC25A16, SLC25A21,
SLC25A37, SLC27A5, SLC2A3, SLC38A10, SLC38A9, SLC39A6, SLC3A2, SLC7A5, SLF2, SMARCA4, SMARCC1, SMC4, SMG6, SMURF1, SND1, SNRNP70, SNRPD2, SNX29, SNX9, SOX5, SPAST, SPCS3, SPRED1, SPRED2, SRPK2,
SSBP3, SSH2, SSR1, STAG2, STON2, STRN3, STXBP1, SUGP2, SUMO2, SUPT6H, SUSD6, SUZ12, SZRD1, TAC4, TACC3, TAF12, TAF1D, TAF3, TANC2, TANK, TCF12, TFB2M, TFCP2, TGOLN2, THADA,
TIMM17A, TIMP1, TLN1, TM9SF2, TMED5, TMEM116, TMEM161A, TMEM181, TMEM87A, TMOD1, TOMM20, TOP1, TOP2B, TPD52L1, TPI1, TPX2, TRA2A, TRAP1, TRAPPC12, TRAPPC8, TRIM24, TRIM44, TRPM7, TTF2, TTI1,
TUBA1B, TUT4, UBA2, UBA52, UBAP2, UBE2D2, UBE2L3, UBE3A, UBE3C, UBP1, UBR3, UFD1, UGGT1, UQCC1, UQCR11, URB1, USO1, USP14, USP24, USP32, UVRAG, VARS1, VEZT, VKORC1L1, VMP1,
VPS13D, VPS53, VRK1, VWA8, WDR33, WRN, WWP2, XPO5, XRCC5, YARS1, YWHAG, ZC3HAV1, ZCCHC10, ZDHHC5, ZEB2, ZFC3H1, ZFX, ZMYND8, ZNF106, ZNF280B, ZNF346, ZNF367, ZNF644, ZYG11A, ZZZ3
